CPC006 HCC515 6H-BRD-K57080016-80.0
Homo sapiens, Enrichr library LINCS L1000 Chem Pert

Set type: genes differentially expressed after treatment with a drug or compound
Resource: https://clue.io/

Up-regulated or higher (22):
ADRA1A, ARID4B, ATOX1, CAPZA2, CD44, CD8A, CDC14A, CRB1, CYP51A1, DCAF11, DLGAP2, DYNLL1, EPS8, GNAI3, GOLGA1, GTF2E2, IL16, KDM6A, KIF5B, MYO1F, NPBWR2, NVL

Down-regulated or lower (74):
ABCA5 ADAM23 ADAR AKIRIN2-AS1 ALX3 AMACR ANK2 ARHGAP19 ARHGAP25 ATP2B1 ATP6V0E2 BHLHE40 CA4 CARMIL1 CCDC15 CCDC22 CCR9 CDC40 CEP104 CEP68 CHD8 CLDN14 CLU COL10A1 COPS8
CTTN DKK3 DNAAF2 DOCK5 DRAM1 EHMT1 ENSA EVL FAM149B1 FAM153A FMO2 GNA11 GTF3C2 H2BC8 HDAC6 HLA-DMA IKBKE JPT2 LINC01565 LYRM1 MIA2 NALF1 POLR1HASP PRAF2 PRKAR1B
PSMA2 RBPJ RGS10 RUVBL1 SH3BP5 SLC37A4 SMNDC1 STK38 TNIP1 ZNF787 ZNF79 ZNF839 ZNF84 ZNF93 ZNHIT2 ZNHIT3 ZNHIT6 ZP2 ZPBP ZRSR2 ZSCAN12 ZSCAN16 ZYX ZZEF1
